Gene set: BRD-A22032524_AMLODIPINE BESYLATE_MCF7_6.0_h_10.0_um
Species: Homo sapiens
Database: Harmonizome dataset LINCS L1000 CMAP Signatures of Differentially Expressed Genes for Small Molecules
Set type: small molecule perturbation
Association: gene-small molecule associations by differential expression of gene following small molecule perturbation
Measurement: gene expression by L1000 assay

Increased expression (37):
- 1060P11.3
- BST2 (bone marrow stromal cell antigen 2)
- CCK (cholecystokinin)
- CCNG2 (cyclin G2)
- CES1 (carboxylesterase 1)
- CREM (cAMP responsive element modulator)
- CST1 (cystatin SN)
- CYP51A1 (cytochrome P450 family 51 subfamily A member 1)
- DDIT4 (DNA damage inducible transcript 4)
- DHCR7 (7-dehydrocholesterol reductase)
- DPYSL2 (dihydropyrimidinase like 2)
- DUSP4 (dual specificity phosphatase 4)
- FADS1 (fatty acid desaturase 1)
- FDFT1 (farnesyl-diphosphate farnesyltransferase 1)
- FDPS (farnesyl diphosphate synthase)
- GREM1 (gremlin 1, DAN family BMP antagonist)
- GSTP1 (glutathione S-transferase pi 1)
- HLF (HLF transcription factor, PAR bZIP family member)
- HMGCR (3-hydroxy-3-methylglutaryl-CoA reductase)
- HMGCS1 (3-hydroxy-3-methylglutaryl-CoA synthase 1)
- HOPX (HOP homeobox)
- IDI1 (isopentenyl-diphosphate delta isomerase 1)
- IFI30 (IFI30 lysosomal thiol reductase)
- IFITM1 (interferon induced transmembrane protein 1)
- INSIG1 (insulin induced gene 1)
- LDLR (low density lipoprotein receptor)
- MSMO1 (methylsterol monooxygenase 1)
- OPN3 (opsin 3)
- PCP4 (Purkinje cell protein 4)
- SC5D (sterol-C5-desaturase)
- SERPINE2 (serpin family E member 2)
- SPARC (secreted protein acidic and cysteine rich)
- SQLE (squalene epoxidase)
- TGFBR2 (transforming growth factor beta receptor 2)
- TXNIP (thioredoxin interacting protein)
- VCAN (versican)
- YPEL5 (yippee like 5)

Decreased expression (11):
AKAP12, CA2, CCDC86, CD24, COL9A2, CXCL14, FCGBP, FRZB, GBA3, SMAD1, TFPI2
